# TNF-alpha-0.25 mg/kg in RSA/Saline-Rat-Liver-1d

Organism: Rattus norvegicus
Source: Enrichr library DrugMatrix
Set type: genes differentially expressed in rat or human cells and tissues after a compound
Resource: https://ntp.niehs.nih.gov/drugmatrix/

Up-regulated or higher (308):
A2m, Abcb11, Abhd2, Acaa2, Acad8, Acads, Acsl1, Acsl3, Adh1c, Adora3, Adprs, Afg3l2, Ahcy, Akap4, Akr1a1, Akr1c14, Akr7a3, Alb, Anapc2, Aox1, Apoa2, Apoa5, Araf, Arf4, Arhgef3,
Asgr2, Atf3, Atp1b1, Atp5mc2, Atp5mc3, Atp6v0b, Banf1, Bckdhb, Bsg, Btg2, C1qbp, C9, Calm2, Cavin3, Ccdc80, Ccl22, Cd302, Cd74, Cdkn1a, Cdo1, Cfap20, Cfi, Chka, Chst10, Clpx,
Cnppd1, Col4a1, Cops4, Cox19, Cox7b, Cpb2, Cpn1, Cpt1a, Cstb, Ctla2a, Ctsf, Ctsl, Cxcl9, Cycs, Cyp2c6, Cyp7a1, Dapk1, Decr1, Dnpep, Dpyd, Dram2, Eef1b2, Eif2b4, Eif2s1, Eif4a1,
Eif4e2, Eif5, Emc3, Enc1, Ephx1, Erlin1, Fabp1, Fabp7, Fkbp11, Fkbp1a, Fmo3, Fmo5, Fth1, G0s2, Gabarap, Gars1, Gc, Gck, Ghdc, Glod5, Glyatl2, Gnpnat1, Gpnmb, Grn, Grpel1,
Gsta3, Gstp1, Gstt3, Hacd2, Hacl1, Hadh, Havcr1, Herpud1, Hmga2, Hnrnpf, Hp, Hpn, Hprt1, Hspa8, Hspb8, Hspe1, Iah1, Ibsp, Icam1, Il6r, Isyna1, Itih4, Itm2c, Ivns1abp, Kcnt1,
Klf9, Klkb1, Kmt2b, Kti12, Laptm4b, Lcn2, Ltbp4, Lurap1l, Mat1a, Mgmt, Mgst1, Mif, Mrpl15, Mrpl16, Mrpl28, Mrpl32, Mrpl41, Mrpl43, Mrpl53, Mrps33, Mrps35, Naxd, Ndufa5, Nedd8, Nit2,
Nlgn2, Npm1, Nr0b2, Nudt4, Nupr1, Os9, Oser1, P4hb, Pabir1, Pacc1, Pawr, Pcbp1, Pccb, Pcolce, Pdia5, Pdlim1, Pecr, Pemt, Pfdn1, Pgam1, Phb2, Pla1a, Plac8, Plin3, Plrg1,
Pmvk, Pnpla2, Polg2, Pon1, Popdc2, Ppcs, Ppp1r3c, Prlr, Prodh2, Psma5, Psma6, Psmb10, Psmb3, Psmb7, Psmc2, Psme2, Pxmp4, Rab11a, Rab5if, Rarres2, Rbbp7, Rbis, Rbm10, Rbp1, Rcl1,
Rdh16, Reln, Retreg1, Retsat, RGD1561181, RGD1563521, Rhoc, Rnaset2, Rnf8, Rpl10, Rpl10a, Rpl12, Rpl32, Rpl39, Rpp14, Rps10, Rps11, Rps15, Rps17, Rps19, Rps3a, Rps6, Rps8, Rpsa, RT1-Da,
S100a16, S100a4, S100a9, Samm50, Sars1, Scarb1, Sccpdh, Scn4a, Sdf2l1, Sdf4, Sdhb, Sds, Selenof, Selenop, Selenow, Sephs2, Serpina10, Serpina3c, Serpina3m, Serpina3n, Sert1, Slc25a25, Slc27a2, Slc2a2, Slc37a4,
Slc38a2, Slpi, Smad5, Snw1, Snx3, Snx5, Sorbs2, Sparc, Srd5a1, Srm, Srsf11, Srsf5, Ssr2, Stat3, Stx18, Sub1, Sult2a1, Tacr1, Tagln, Tagln2, Tars1, Tceal8, Tceal9, Tcp1, Tfrc,
Timm8a1, Tmed7, Tmem14c, Tmem205, Tmem256, Tpm4, Tpt1, Tram1, Tsen34, Tsku, Tst, Tubb4b, Txn1, Txnip, Tyrobp, Uba2, Ube2b, Ubl3, Ugdh, UGT1A6, Ugt2b15, Uso1, Usp5, Vdac2, Vdac3,
Vegfa, Vps51, Wbp2, Yipf1, Ywhah, Zfand6, Zfp189, Zfp354a

Down-regulated or lower (292):
Abcc6, Abhd17c, Acaca, Acly, Acox1, Acox2, Adipor2, Adtrp, Agxt2, Akr1d1, Alad, Alas2, Aldh3a2, Ang, Anp32a, Apcs, Apoa1, Apoc1, Apoe, Arap1, Arhgef19, Tat, Atp5f1a, Atp5f1c, Atp5mc1,
Atp5mf, Atp5pb, Azgp1, Baat, C13h1orf115, C1h19orf12, C1qa, C1qb, C1qc, C1s, C3, C4bpa, C4bpb, C5l1, Ca3, Cbs, Ccl6, Cd63, Cdh17, Cdip1, Ces1c, CES5, Chpt1, Churc1, Cib2,
Cideb, Cisd3, Clec4f, Clp1, Coa5, Comt, Cops9, Copz1, Cox5a, Cpd, Cpq, Crot, Csad, Csrp1, Ctdsp1, Ctsc, Cuta, Cxcl12, Cyb5a, Cyp1a2, Cyp2a2, Cyp2c11, Cyp2c22, Cyp2e1, Cyp2f4,
Cyp3a18, Cyp3a23-3a1, Cyp51, Dab2ip, Ddc, Ddx6, Depp1, Dexi, Dhrs3, Dhtkd1, Diaph1, Dio1, Dlc1, Dpys, Dusp3, Echdc1, Echs1, Eci3, Eef2, Ehd1, Ehhadh, Ei24, Eif4g2, Enpp1, Enpp2,
Enpp3, Ephx2, Esd, F10, F5, Fads1, Fah, Fasn, Fbxo9, Fcna, Fdft1, Fetub, Fgb, Fmo1, Fos, Foxa2, Ftcd, Furin, G6pc1, Gamt, Gbe1, Gjb1, Glul, Gnb1, Gne,
Gnmt, Grhpr, Gsta2, Gstm1, Gucy1b2, Hal, Hao2, Helz2, Hibadh, Hmgcs1, Hnrnpm, Hrg, Hsbp1, Hsd17b2, Hsd17b6, HSD3B, Hspa5, Inmt, Insig2, Ip6k1, Irf2bpl, Irf7, Isca2, Itih3, Ivd,
Jun, Kank1, Kif2c, Pnp, Kynu, Lamp1, Lamp2, Larp4b, Lcat, Ldha, Ldhal1, Lgals8, Lman1, LOC100125365, LOC120102456, LOC685548, Lrp1, Ltap1, Lypla2, Macrod1, Mal2, Map2k5, Me1, Med1, Mgat4b,
Mpc1, Mpst, Mrfap1, Mrps5, Msmo1, Mtarc1, Mtarc2, Mtch2, Ndufa3, Ndufs7, Nfe2l2, Nfib, Nherf1, Ninj1, Nnt, Notch2, Nr2f2, Nrep, Nsdhl, Nt5e, Nudt7, Oaf, Olr59, Orm1, Osgin1,
Otc, Papss2, Pck1, Pdia3, Pgap6, Pgk1, Phlda3, Pigu, Plbd2, Plekhb1, Plg, Plk2, Plpp3, Pnrc1, Ppa1, Ppdpf, Ppif, Prdx1, Prkd3, Prodh1, Prph, Psma4, Pttg1ip, Pxmp2, Pyroxd2,
R3hdm2, Rad23b, Rbpms2, Rdh7, Reep6, RGD1309362, RGD1565157, RGD1565889, Rnase4, Rnf10, Rnf19a, Rnls, Rpl23, Rpl6, Rrp7a, Sar1b, Sc5d, Scp2, Sdc2, Sec11a, Selenoi, Serp1, Serpind1, Shb, Shfl,
Shmt2, Slc19a2, Slc22a1, Slc22a7, Slc25a10, Slc25a30, Slc6a12, Slc6a13, Smpd1, Sod1, Spp2, Stac3, Stard10, Stmp1, Stt3b, Sult1a1, SULT1C1, Sult1e1, Sumo3, Taldo1, Thada, Tln1, Tmbim6, Tmcc2, Tmem176a,
Tmem50a, Tmem97, Tnfsf12, Tpcn1, Tsc22d1, Tspan12, Tspan31, Ttc13, Ugp2, Upb1, Urah, Vtn, Xpo7, Xylb, Ybx3, Zfp36, Zfp36l1
